Set: Lead(IV) Acetate-200 mg/kg in Saline-Rat-Bone marrow-3d
Species: Rattus norvegicus
Database: Enrichr library DrugMatrix
Set type: genes differentially expressed in rat or human cells and tissues after a compound
Resource: https://ntp.niehs.nih.gov/drugmatrix/

Up-regulated or higher (350):
Acd, Acta1, Acta2, Adgre5, Adra1b, Aif1, Akap17a, Akr1a1, Akt1, Alox5ap, Alpk3, Ankib1, Ankrd10, Ankrd13c, Anxa1, Ap1s2, Aplf, Arap1, Arf4, Arhgap27, Arhgap45, Arhgdib, Arhgef18, Arid1b, Arl5c,
Arl8a, Arl8b, Arpp21, Arrb2, Asxl1, Atp13a1, Atp2b1, Atp5mc3, Atp5pb, Atp6ap2, B3GNT1, Banf1, Bkgd, Blk, Bpgm, Brd3, Bst1, Btbd1, C17h6orf62-ps1, C2, Calm2, Capn15, Cblb, Ccl6, Ccni,
Ccnt2, Ccr1, Cd1d1, Cd37, Cd40, Cd44, Cd48, Cd53, Cd63, Cd74, Cdc42ep3, Cdip1, Cdk11bl1, Cdkn2c, Ceacam1, Cebpd, Cert1, Cfl1, Chd3, Chd4, Clcn1, Cnot10, Cnpy3, Cox18, Cox5a,
Cpeb4, Cpne3, Cstb, Ctss, Cwc25, Cxxc5, Dapk1, Ddx42, Ddx54, Dennd4b, Dennd5a, Dennd6a, Diaph1, Dnajc9, Dnase2b, Dock8, Dstn, Dusp7, Dync1li2, F5, Fam193b, Fbxl5, Fbxo11, Fcmr, Fcnb,
Fem1b, Fgl2, Fhl1, Flna, Fmnl1, Fmnl3, Fnbp4, Fth1, Gch1, Gga3, Ghdc, Git2, Glcci1, Gle1, Glmp, Gmfg, Gng2, Gpsm3, Gripap1, Gsta2, Gstp1, Hand1, Hck, Helz2, Hip1,
Hip1r, Hmga2, Hmgn3, Hmox1, Hnrnpk, Hnrnpm, Hp, Hrg, Hsbp1, Ibsp, Ifit3, Ifngr1, Il16, Il2rg, Impact, Inhbe, Irf7, Itgb2, Itpa, Jagn1, Kansl2, Katnbl1, Kcna2, Klf7, Kmt2c,
Kmt5c, Lage3, Lamp1, Lcn2, Lcp1, Ldha, Ldhal1, Lgals1, Lig4, Lmo4, LOC100910973, LOC286991, LOC498277, Lrg1, Lrrfip1, Lsm5, Lsp1, Lyl1, Lyz2, Macroh2a1, Map4k2, Mau2, Med1, Mfn2, Mgat3,
Mgst1, Mki67, Morc3, Mpnd, Mrps11, Mrps5, Msl1, Msl2, Mta2, Mtarc2, Mvk, Mxd4, Myadm, Myh9, Myl11, Myo1g, Myo9b, Ncoa1, Nek9, Nfe2, Nfe2l2, Nisch, Npc2, Nptxr, Npy,
Oas1k, Ogt, Oser1, Pabir1, Pan3, Papss1, Pcyt1a, Pdlim1, Pecr, Pgam1, Phf2, Phf21a, Pik3cd, Pkd2, Pkib, Pklr, Plac8, Pld2, Pnrc1, Polr2f, Polr2g, Pom121, Popdc2, Ppp4r3a, Prkd2,
Prr13, Prr14, Psme1, Psme2, Ptgds, Pth2r, Ptp4a3, Ptpn11, Ptpn18, Ptpn6, Ptprc, Ptprj, Pts, Pum2, Rab24, Ranbp9, Rassf5, Rbbp6, Rbm39, Rere, Rgs19, Rhog, Rmi1, Rnasek, Rnasel,
Rnaset2, Rnf10, Rpia, Rpl23, Rpp14, Rps11, Rraga, Rrp7a, Rsad2, RT1-Da, RT1-DMb, Rtl8a, Runx1, S100a4, Samd9, Sash3, Sdcbp, Sec31a, Selenow, Sh2b1, Sh2d3c, Sh3bgrl3, Shisa5, Sike1, Skap2,
Slc7a9, Smap2, Smim14, Smox, Snrpel1, Son, Sptbn1, Srrm2, Srsf11, Srsf5, St3gal6, Stard7, Stat2, Stk10, Stmn1, Stt3b, Sub1, Sult1c2a, Sypl1, Syvn1, Tacr1, Tagln2, Tbce, Tcf4, Thada,
Thrap3, Tk1, Tln1, Tm9sf1, Tmcc2, Tmed9, Tmem131l, Tmem50a, Tmod1, Tollip, Tor1aip1, Tpm2, Tpm4, Tram1, Trappc13, Trim5, Triobp, Tsc22d4, Tspan3, Ttc9, Ttyh3, Txnip, Tyrobp, Ubl3, Ucp2,
Uhrf2, Unc93b1, Usp18, Vdac2, Vmp1, Vps51, Vps72, Vsir, Wbp1l, Wbp2, Wdr83os, Wipf1, Ybx3, Ypel3, Zcchc7, Zfand6, Zfc3h1, Zfhx4, Zfp36l1, Zfp36l2, Zfp422, Zfp469, Zfp638, Zfp868, Zranb2

Down-regulated or lower (250):
Fam120a, Vamp4, Pip4k2a, Khk, Hspa5, Cenpt, Map2k1, Eif5, Ppp1cc, Fam98a, Manbal, Urod, Hspa8, HIST1H4B, Fen1, Prph, Fam76a, Arid2, Sdhb, Emb, Sumo3, Hdac1, Eif3g, Cdca8, Rnf139,
Med25, RGD1565157, Sod1, Isca1, Rrp1, Ap2m1, LOC682398, Usp32, Slc16a1, Psma5, Nup88, Ccna2, Ran, Arhgap11a, Dek, Hspe1, Tpt1, Cox7b, Arpc1a, RGD1563521, Dhrs1, Acyp1, Rpl29, Abcf1, Ubqln4,
Puf60, Acadl, Cops6, Alad, Psmc4, Rexo2, Arl4a, Ubqln1, Adora1, Ppa1, Ncaph2, Shmt2, Anp32e, Septin9, Abcb10, Odc1, Tuba1b, Dnajc3, Cdr2, Copz1, Nmnat3, Hnrnpf, Ctbp1, Etnk1, Rps5,
Prelid1, Gpsm2, Sae1, Rsl1d1, Psmd5, Mpst, Bsg, Rnps1, Smco4, Mbd3, Slpi, Eif3h, Fech, Cope, Tmem14c, Gda, Fam89b, Etf1, Dhrs11, Prg2, Alas2, Gars1, Psme4, Ubl4a, Prdx1,
Prdx2, Nudt21, Gspt1, Lyar, Ndufb10, Cited4, Nkg7, Larp7, Rpp30, Haus4, Pnp, Rpsa, Eef1e1, Psmb7, Jchain, Rps15, Trak2, Cdk1, Tspan8, Spc24, Ube2b, Hnrnpa1, Minpp1, Vim, Fn3k,
Ola1, Nme1, Samm50, Ypel4, Csde1, Guk1, Asb8, Psmb3, Mcm4, C1h11orf58, Psmc2, Ifrd2, Rpl10, Bud23, Btf3, Sfpq, Ybx1, Nlgn2, Gusb, Eif2s1, Gadd45a, Ddx1, Pcna, Adss2, Dlgap5,
Memo1, Vwf, Mrpl18, Mcm5, Rack1, Nap1l1, Rps10, Rrm1, Apeh, Hprt1, Mif, Hmgn1, Ciao2a, Ckap5, Fibp, Rps17, Tfrc, Prps1, Ikzf5, Mrpl28, Rps8, Psmb10, Gnb1, Prf1, Eif2s2,
Prdx4, Nup153, Abcb6, Cdv3l1, Prkar2a, Gclc, Carhsp1, Tbca, Emc6, Furin, Tle5, Fam174a, RGD1564906, Chordc1, Exosc7, Ddx39a, Rpl21, Eef1g, LOC366772, Anapc15, Anp32a, Casp2, Blzf1, Dctpp1, Mmp14,
Psmd13, Mat2b, Nsun2, Mier1, Churc1, Bcas2, Gata1, Ciapin1, Rps3a, Rpl12, Brd7, Coq3, H1f0, Tubb4b, Srsf3, Sdf2l1, Calm3, Bnip3l, Tacc3, Spcs3, Rpl32, Cltc, Sf3a1, Srd5a3, Tcp1,
Top1, Copb2, Ca2, Nudt4, LOC120102456, Eef1b2, Arf5, Bola3, Tubb5, Cox17, Taldo1, Kel, Eif4g2, Bzw1, Fbl, Cyb5a, Acsl4, Actl6a, Nsa2, Hemgn, Mtch2, Eif4a1, Psmd3, Dazap1, Rps6
